TXNL4A
Homo sapiens, CM4AI KOLF21J CRISPRi Gene Perturbation Atlas, Harmonizome

Up-regulated genes (286):
A4GALT, AADACL3, ABCA13, ABCE1, ACAN, ACOT1, ACP4, ACTR5, ACVR1C, ADAM12, ADAMTS18, ADAMTS9, ADAP1, ADGRD1, ADM5, ADRA2A, AGBL4, AGMAT, AIFM3, AKR7A3, ALDH8A1, AP4E1, ARHGDIB, ARLN, ARRDC2,
ASAH2, ASCL3, ASPHD1, ATP5MK, ATP5PO, B4GALNT2, BBS5, BIRC7, BNC1, BRINP3, BSND, BUD31, C1orf116, C1orf162, C1QL3, C20orf203, C2orf80, C4orf33, CACNA1H, CARD6, CCDC154, CCNA2, CD244, CD38, CD9,
CDC42EP4, CDKN2A, CEACAM19, CEP97, CER1, CERCAM, CFAP100, CFAP107, CFAP70, CH25H, CHP2, CLDN14, CLRN1, CMTM1, COL19A1, COL9A2, CSNK2A2IP, CSNK2A3, CXCR2, CYP2C18, CYYR1, DCLK3, DEGS2, DNAAF1, DNAH12,
DNAI7, DPF3, DUSP26, EBAG9, EED, EIF2B1, ELF4, EMP2, EPN3, ERP29, ESPNL, F10, FAM131C, FAM151A, FAM156A, FAM167A, FAM186A, FAM216B, FAM228A, FAM229A, FCRL5, FGF18, FGF4, FGL2, FIGNL1,
FITM2, FOXJ1, FZD1, FZD4, GABRA1, GABRA4, GABRA6, GAL, GALNT12, GALNT5, GATA1, GCA, GCNT3, GJD3, GLRA1, GNAT3, GNGT2, GNLY, GPR18, GPRASP3, GRIN2C, GRXCR2, GSG1L, GYPE, H1-1,
HBA1, HERC5, HES4, HEY1, HIGD1B, HNF1A, HSD17B11, HSPB6, HYAL2, ID3, IFI27, IFIH1, IGFL4, IL17REL, ILDR2, IRGQ, ISLR2, ITFG1, IZUMO3, KCNK15, KLHL15, LARP4, LDHAL6A, LIN7B, LMNB2,
LOC122539214, LSM14A, LSR, LY6G5C, LYST, MAF1, MCHR1, MCM5, MIER3, MILR1, MIP, MRC1, MRPS31, MSC, MSR1, MTHFD2L, NBDY, NBPF14, NFE2, NIBAN3, NLRP3, NME6, NOPCHAP1, NOTCH2NLA, NOTCH2NLR,
NPIPB15, NPIPB9, OAZ3, OCM2, OR2T8, OR6A2, OTOA, P2RY2, PAPSS2, PAX3, PCDHB11, PCDHB12, PCDHB4, PCDHB9, PIGK, PKP1, PLD3, PLEKHG3, POM121L2, POU4F3, PRDM6, PRDX4, PRR4, PRUNE1, PSMA3,
PSORS1C2, PSTPIP1, RAD21L1, RBBP7, RBM28, RHCE, RLN1, RNF123, ROPN1L, RPL22L1, RPL26, RPL35A, RPS12, RPS2, RPS20, RUNX1, SAFB2, SBK2, SCMH1, SCN2B, SERGEF, SERINC1, SGCZ, SGPP2, SH3TC2,
SIAE, SLA, SLC17A6, SLC22A1, SLC22A16, SLC25A29, SLC29A4, SLC36A2, SLC36A4, SLC5A8, SMIM10, SNAI2, SNAP25, SPEF1, SPINK9, SPOCK2, SRL, STRIT1, STX11, STX12, SURF1, TAS2R31, TBCEL, TBXA2R, TCN1,
TDRD10, TDRD7, TEKT5, TELO2, TERB2, TMEM184A, TMEM229B, TMEM52B, TMEM86A, TMEM86B, TREH, TRPV2, TSGA13, TSKS, TTLL7, TXLNB, UNC13A, UNC5CL, UNC93A, UTP11, VENTX, VWA3A, VXN, WNT4, XIRP2,
ZAR1L, ZBTB16, ZBTB7A, ZFP91, ZGLP1, ZNF491, ZNF547, ZNF69, ZNF703, ZNF726, ZNF99
